Organism: Homo sapiens
Source: Harmonizome dataset LINCS L1000 CMAP Chemical Perturbation Consensus Signatures
Set type: small molecule perturbation
Association: gene-small molecule associations by differential expression of gene following small molecule perturbation
Measurement: gene expression by L1000 assay

Increased expression (276):
IVL, APOC2, CNGA3, ODAM, LGI1, HOPX, MYL9, CD1B, CD1E, ARAP2, ITGA7, NEUROD2, SSUH2, RPH3A, ATP1A2, CPLANE1, APOC1, RPA4, CADM3-AS1, CD3G, PCDH7, MCAM, LY6D, NT5M, KRT6A,
PPP1R12B, ATP2B3, AVP, GAP43, MAGI1, ZNF154, EMCN, ACSBG1, CAPN6, APBA1, APOE, KRT6B, DIXDC1, RPL12, RPL35, SLC7A9, SLC1A3, AZGP1P1, COL4A2, PCDHB1, SLC6A14, GREB1L, ZNF189, SLC1A2, FN1,
NOP53, KCNK12, CAPN9, SLC25A6, GZMM, SLCO2A1, GRM3, NRL, ATP1A3, MZB1, SPRR1A, TYROBP, PLA2G10, GLP2R, QPCTL, MAL, SCN1B, SOWAHC, PLN, COL4A1, CD27, TRAT1, SCAND1, CSF1R, DNAH17,
FOXF2, SPARCL1, CYBA, DSG1, CAPN10, ZKSCAN7, RAB6B, SPRR1B, PTGDR2, NEFM, ATF7, KIAA1614, PGM5, C1S, SACK1E, LYZ, NEUROG1, KLK12, TLX3, SSR4, ADPRH, SLC28A2, TPH1, DAB1, UCN,
CNN1, COX6A1, MYT1L, A4GNT, SCAI, KCNMB1, TLK2, POPDC2, SMAD7, DZIP3, NOP10, PRMT8, FIS1, HSPB6, SLC39A2, NID1, RHOBTB2, TAGLN, ULK4, ZNF750, ABCD2, ACTC1, ANKRD28, MTMR12, PMFBP1,
SORBS1, RPLP2, CACNA1E, NEURL1, SPINK5, ANKRD40, FGFBP1, OLFML2A, PPP2R2B, CD84, RHOH, CD8A, KLF7, PTDSS2, SLC75A1, PCDH8, APLNR, KRT1, PLEKHA5, PALLD, ETV3, RPS27A, FOXL1, SCNN1D, IL21R,
RBFOX1, SPHK1, FRZB, HEY1, FN3K, SPRR2B, CNTNAP2, CXCL14, SULT1E1, ATP2A2, CD1A, PDE4C, CNR1, GKN1, SFN, PLXNA2, IL1RN, BPY2, STMN2, ZNF536, ZCWPW1, LST1, AQP3, PDGFA, CRYBB3,
SNRPD2, CD86, RAMP3, KCNJ9, HTR4, FMO5, RXFP3, SCAF4, MT4, PRIM1, RPS14P3, RPL38, AQP4, ZMAT4, TBR1, NINJ2, MFNG, STXBP2, CRCT1, KRT33A, KCNV2, KRT16, PDE11A, UBA52, S100A14,
KRT37, TNFRSF17, LDAF1, KLHL4, CCL11, MYOZ3, TAAR3P, PLEKHO2, SNTG2, AAK1, RGS5, GNA14, B3GALT1, TMEM35A, C1orf54, KCNMB4, GRB10, MYH11, TCTN1, FAM110D, TRIM48, NDUFA2, KLRG1, PAX6, DES,
UQCRQ, GRIK1, SERPINB4, LEF1, YAP1, EZR, AIF1, FLVCR2, CROCCP3, PAGE1, MTNR1B, WRNIP1, DIO2, ICAM2, FFAR3, ECE2, EDN3, ARL8B, JCHAIN, MTTP, EPHA7, LY6G5C, KRT2, TXNL4B, XYLB,
P2RY4, FGL2, GJB3, ZNF556, TSPAN6, ITPRID2, OGG1, MAGEC3, RBMS2, GSN, SSTR2, TM4SF1, SCNN1G, METTL8, TAC1, CATSPERG, RPL14, PLP1, NCOA2, RPA3, RPL24, CASQ2, PRKAR1B, A2M, BEAN1,
FAIM

Decreased expression (263):
TSPYL5, SYPL1, CTCF, NRDC, EXT2, ALDH9A1, DHX16, TMCO1, NUP133, YBX2, MCCC1, NASP, LRPAP1, CPNE3, PA2G4, STX4, TYK2, FDFT1, NXF3, GNL1, TOP2A, AMPD2, CDC25B, TRIM38, WWP2,
TRIM27, PFKFB3, SF3A1, MTHFD2, PTPN18, HDAC1, LPGAT1, MSRA, PCCA, API5, PARP1, NFYC, YJU2B, CLK2, PRKACA, PRSS21, EBNA1BP2, BLMH, GYPB, MYO6, MSL1, FBRS, GDI2, CUL4B, PCMT1,
KIFBP, CPSF4, GABRB3, TYW2, MID1IP1, ZNF451, STK38, AP1G2, LARP4B, PRKD1, EIF2B3, AREG, IBTK, NFIX, JAK1, TCL1B, ABCF1, SRSF11, C6orf62, VAV1, HARS2, WASF2, HTATSF1, PDHA1, CBX5,
AIFM1, FAHD2A, PCYOX1L, HMGN4, USP22, RTF2, BTN2A2, ZNF204P, ASF1B, HCFC1, ARPC1B, ELOVL5, EFCAB14, SRP54, GHR, GRIK2, HNRNPH3, ACAP2, AGO1, ZNF862, HMG20A, PLAGL1, ICA1, BUB3, VPS33B,
CPT1A, THRA, MLEC, GBE1, FAM111A, TRIT1, ZNF638, RARS1, NDUFV2, RAD23A, ORAI3, PTPN6, PRPF3, MLF1, TRMT5, ARNT, BECN1, BAHD1, LRRC40, ADGRL1, MRS2, ABCA3, GLG1, ZBED5, LNPEP,
CIITA, VPS45, APPBP2, KRI1, RAE1, RPA1, ADGRA3, TTC4, PEX11B, LCMT1, CEACAM21, CGREF1, ANGEL1, EPCAM, SMARCD2, DEDD, MICA, SND1, UNC13B, DDB2, CMTR1, E2F3, SF3B2, DHPS, TMEM47,
CSNK2B, HSP90AB1, PSMB2, FAT1, MRPL4, CCNI, WDR77, APH1B, WASHC4, HSP90B2P, UPF3B, OS9, GOLGA8H, HMGCL, MAP9, SMARCE1, HS2ST1, CDC5L, SEC24D, SF3A3, IGLL1, DLGAP1, CUL9, HEATR6, PSMC1,
S100A5, SLC67A1, SLC6A2, PPP1R1A, GABBR1, KLHL36, PRRC1, CASC3, PNN, AP3M2, LUC7L, TRO, TJP3, SART1, PLSCR1, NELFE, RNASEL, MAT2A, IK, BTN3A3, CTSD, RABGGTA, IKBKB, SCAMP3, ESYT1,
NR0B1, RBM5, MED23, KIAA0040, PPIF, TUT1, NFATC2IP, ASCC2, LDB1, FUCA1, UBE2A, TCFL5, SETDB1, SCML2, TNNI3, TPP2, MFAP3L, PPIE, TRIM26, BLCAP, WDR37, FIP1L1, ANKEF1, DHX9, MR1,
CXCL3, UBA5, BMX, PRR13, DGLUCY, NUDC, RCAN1, GRB7, THADA, MOCS2, SNX7, CHTOP, RGP1, FBXL5, EIF2B5, ERCC5, HLX, RGS13, PTPN1, RFWD3, SEPHS2, ACSM3, SPG7, RNF114, MON2,
CMPK1, YES1, SLC4A1AP, TERF2IP, CNTN1, TMEM168, DDX50, NCOA3, ME1, KHDRBS1, C5AR1, CDC123, WTAP

Set: BRD-K24877937
